7d SLP
Rattus norvegicus, Enrichr library TG GATES 2020

Set type: genes differentially expressed in rat or human cells and tissues after a compound
Resource: https://toxico.nibiohn.go.jp/english/

Genes (22):
- Zfp593 (zinc finger protein 593)
- Csrp2 (cysteine and glycine-rich protein 2)
- Fxyd2 (FXYD domain-containing ion transport regulator 2)
- Crym (crystallin, mu)
- Rnf19a (ring finger protein 19A, RBR E3 ubiquitin protein ligase)
- Lgsn (lengsin, lens protein with glutamine synthetase domain)
- Crat (carnitine O-acetyltransferase)
- Dynlt3 (dynein light chain Tctex-type 3)
- GM13377
- Bfar (bifunctional apoptosis regulator)
- Fam149a (family with sequence similarity 149, member A)
- Cidea (cell death-inducing DFFA-like effector a)
- Aldh1a7 (aldehyde dehydrogenase family 1, subfamily A7)
- Mga (MAX dimerization protein MGA)
- Rsad2 (radical S-adenosyl methionine domain containing 2)
- Ubxn8 (UBX domain protein 8)
- Alas2 (5'-aminolevulinate synthase 2)
- Zfp697 (zinc finger protein 697)
- Smurf2 (SMAD specific E3 ubiquitin protein ligase 2)
- Thnsl2 (threonine synthase-like 2)
- Slc6a9 (solute carrier family 6 member 9)
- Cela1 (chymotrypsin like elastase 1)
